Organism: Homo sapiens
Source: Enrichr library RNAseq Automatic GEO Signatures Human
Set type: genes differentially expressed between conditions of a GEO RNA-seq study

Up-regulated or higher (250):
STIM1, LRP10, PGM2, RRP12, TM9SF3, SMIM13, BET1L, GTF2E2, HIPK3, SUSD2, MTHFR, CTSF, ALCAM, CCPG1, CFAP69, EMC3, ACOX3, RDH11, CAB39, ATP13A1, MPC1, CD99, CERS2, DICER1, GPR63,
CBX7, STAG3L4, REEP3, CAPN2, NDUFB4, GNPTG, GPX4, CADM2, FAM131B, SPECC1, PMM1, TSPAN4, SIAE, HBEGF, DNASE2B, SYT7, VSIG10, TSPAN31, MMP24OS, BCAP31, UBXN8, PCYOX1, RERE, TMEM87A, TNFRSF12A,
PYM1, CCDC78, MT2A, RHBDF1, MAN1B1, IZUMO4, RIOK3, CIB1, QPCTL, ZNF217, ALG3, ERLIN2, CLDN7, TMEM41B, ZDHHC14, SLC25A16, MXRA8, BAMBI, TMEM9B, USP9Y, CCN3, MEGF10, C4B_2, SMCO3, CASTOR1,
TANC1, MYO1D, ACO2, GUCD1, MRPL40, CNTNAP2, SUSD4, ZNF680, PIGT, PIK3CB, GGTLC5P, B3GAT3, SPINT1, DHPS, RAC1P2, GABARAPL2, ENPP5, ARAP2, TMEM59L, SYNE4, CNGA1, GSTZ1, SLC75A1, HAGH, NRBP1,
PTDSS2, ABCG1, AUH, ZYX, SULT1A1, RELCH, CNST, RUSF1, TOP6BL, SLC9D1, SACK1E, PLXDC2, PKP4, ACBD5, CAMK2D, SLC26A11, CDKN2B, ABHD3, ATPAF1, FADS2, STMP1, PRAF2, ARFRP1, TLL2, NAPA,
LGMN, FYRD1, ACAT1, TFEB, PLGRKT, GINM1, PTCH1, SOX9, RAB6A, ABCB8, TUBG2, FUCA1, TMEM135, CGN, CLU, RAB26, CTSA, MAP3K5, FSTL3, TMPRSS6, ROGDI, CTBS, TNFRSF1A, BTD, MAP3K14,
SUCLG2, SLC27A2, ABHD11, PPP2R5B, AUP1, DEPTOR, KRTAP5-2, EML2, PEX10, TM7SF2, RP11-231C14.4, SCD, TCF25, SH3BP4, KRTCAP3, CTSD, AOC1, IQGAP2, TMC4, APEH, ATP6AP1, DDX41, TBC1D17, CYB5R1, NCOA7,
ACADSB, MRPL54, NIPAL1, EIF4EBP3, TECR, IMMP2L, TMEM205, ZNF736, GLYATL1, TIMM17B, AFMID, TUBA4A, PC, ATP8B1, TMEM120A, LACTB2, HOXC13, MB, CDC37L1, TWF1, MDH2, IDH3G, AGTRAP, KCNQ1, DRAM2,
SAT1, REEP5, PSAT1, MTMR9, MVP, NAAA, LMF1, SPCS1, CTSH, DNAJB2, PRKN, TCIRG1, HACL1, TMEM63B, KRT80, MIGA1, SMPD1, SLC50A1, DTNB, SELENBP1, EEF2K, LRP11, EPHX1, DALRD3, CLASP2,
DHRS1, INSIG1, RNF103-CHMP3, CFAP20, KCTD1, EPHA1, ACAA1, RP11-111F5.2, MGC2752, AL513122.1, ABR, TPD52L1, SAXO4, SQOR, TMEM254, CDAN1, NTN4, DHRS7B, MARCHF3, NDUFA10, MATN2, TRIM2, NSMCE1, TAPBP, DDRGK1

Down-regulated or lower (250):
ABHD4, METTL9, MTX1, GNG5, SEPTIN11, HMGN1, ZBED3, ARHGAP11A, TES, TP53I11, PSKH1, MME, TGM3, HMGCS2, GTSE1, NCS1, MARCKSL1, ACP3, TC2N, F2R, EFNA4, PARK7, CA12, NCAPD2, SLITRK6,
CENPE, UBE2Z, ACAA2, LAMB1, DDC, NAMPT, CDK1, SEMA4A, CD24, LRIG3, PLEKHA6, SPTLC3, SLC44A1, TUB, SAMD4B, RAB10, PITPNA, RP11-424C20.2, BIRC5, AC255361.1, TMED7, SLC22A10, MCCC2, SLFN5, DHTKD1,
PRC1, ASF1B, HECTD2, QSER1, CREBL2, CDCA2, ARHGEF26, LRRTM3, TMEM131, MICAL2, PPIB, CIT, REPS2, MKI67, NCKAP5L, DLGAP5, TTK, TJP1, ABLIM1, UGT2B15, NRP1, HMMR, YPEL1, TP53INP1, BCHE,
C14orf132, BZW2, SACK1D, TCOF1, RNF43, WDTC1, SLC7A1, NPTXR, GNPDA1, SNAP23, FEM1A, CENPF, PLOD1, CTD-2192J16.24, MTHFD2, SGCB, GALNT10, RTF1, KITLG, PRR36, RPF1, TRPV6, C9orf152, PTMS, HMG20A,
JOSD1, SGPL1, ITGB1, FAM13A, LYPLA2, MAOA, SEPTIN3, SLC7A2, AIDA, KCNMA1, SLC16A2, LRRC31, PCBD1, TYMS, TMEM179B, FANCI, OAS3, FAM107B, IQGAP3, UBA3, MCM2, RRM2, FITM2, PIK3R1, HMGB1P5,
HIP1, AURKA, CIZ1, CREB3L2, ECE1, SYT4, CDC25B, MEX3A, SLITRK3, SH3PXD2B, HMGXB3, ECT2, STRADB, NREP, EAF1, CABIN1, RHOBTB3, TPX2, FN1, C1orf116, PROSER1, LIN7C, SLC6A6, TUBA1A, NR4A2,
NCAPG, GLUL, SPAG5, EFNB2, PTGER3, NDC80, TMSB10, ROBO1, USP22, DCDC2, CACNA1D, SLC16A1, BTG2, TOX3, ARF5, PLEKHA1, TMEM123, TLL1, KNL1, TOP2A, IGSF9, SESN1, PHF8, NXF2B, SLC4A4,
SLC35A4, NETO2, OPRK1, CCNG2, NCOA6, RBMS2, SMTN, ANTXR1, ELOVL5, NRIP1, SYS1, GPD2, HYOU1, ST6GAL1, DCP1A, ATG13, PARP9, CDC20, MRAS, KIF14, CDV3, CTTN, TMED8, GABARAPL1, C19orf48P,
KLK3, SERPINI1, STMN1, SELENON, BMX, SNX6, RBBP4, TPRG1L, KIF3C, TSPYL4, CAB39L, BARD1, SERPINB5, ANO6, ALDH4A1, KIF2C, RACGAP1, DEPDC1, S100A11, NABP2, H2AZ1, MTMR1, TMPO, VASH2, CDCA5,
MELK, KIF20A, GOLPH3L, AFF3, FOXM1, TENM2, COL5A2, NDRG3, RP11-1081M5.3, AMACR, TP53BP2, NAPEPLD, CDC6, PTDSS1, LCP1, LARS2, LMNB1, ATP11A, TFPI, CCNB1, MRPL17, GMNN, TSLIG3B, GPR161, RIMS4

Set: Hi-Seq 2000 Lncap Sigata2 GSE38393 1
Study: GSE38393
